Gene list: AD-39-JN68_1uM
Species: Homo sapiens
Database: Harmonizome dataset NIBR DRUG-seq U2OS MoA Box Gene Expression Profiles
Description: Dose=1uM, PI3K. A inhibitor 4, PI3 kinase p85 regulatory subunit gamma inhibitor targeting PIK3CG (Novartis, 118470069)
Link: https://pubchem.ncbi.nlm.nih.gov/compound/118470069
Set type: drug perturbation
Association: gene-drug perturbation associations by differential expression of gene following drug perturbation
Measurement: gene expression by RNA-seq

Increased expression (3):
RBP1, RPS23, FAU

Decreased expression (2):
- ERCC3 (ERCC excision repair 3, TFIIH core complex helicase subunit)
- AGAP3 (ArfGAP with GTPase domain, ankyrin repeat and PH domain 3)
